ZNF679
Homo sapiens, CM4AI KOLF21J CRISPRi Gene Perturbation Atlas, Harmonizome

Up-regulated genes (206):
ZNF74, TBC1D3B, CD300LF, IFT46, NOS3, AKR1B15, GFPT1, A1CF, DIRAS2, CD160, SPDYC, AARSD1, PSAPL1, FAM221B, MPP4, ELOA2, ANGPTL7, DRG2, SDC2, TMPRSS13, CD33, PRSS37, SLCO1B3, RAD51AP2, TCF19,
SYNE3, B4GALNT4, CELF3, ANKDD1A, WNT7B, IFNE, CSTA, ACOX3, NEU1, STRIT1, FAM9A, ITGB3, RCCD1, C1orf162, PIWIL1, CLEC9A, GOLGA8J, PLSCR2, SLC1A6, C22orf42, RNF227, HAPLN2, AKR7L, GBA3, CALCA,
ACVRL1, SULT1B1, SLC2A2, SGCG, COL20A1, UGT1A1, INHA, MCHR1, TAS2R43, NICN1, CCDC9B, KCTD11, ABCC3, MBOAT2, ERCC3, PGA5, CD6, RGS22, BSN, DEFB131B, SGO1, SOX18, F5, GARNL3, CER1,
C3AR1, B4GALNT2, AXDND1, SYT15, IL40, KASH5, S100Z, KCNS1, SCNN1B, SLC22A8, CACNG3, PIH1D2, CEMP1, ZFHX2, H2BC1, VSIR, GOLGA8H, SP7, SCARA5, RTCA, AMER2, CERKL, CDX2, LRRC25, LTK,
VWA3A, SIPA1L1, TRPV6, SMIM45, KLK3, IL17REL, SMAD7, SHISA8, SLC25A45, OR52E5, DNAJC22, BLVRB, DYTN, HMX1, DQX1, CACNA1I, MS4A4A, ANXA1, RTP1, NIPSNAP3B, NPIPB9, GGN, KLHL41, PCDHB14, DDTL,
SH3BP4, ASL, ZNF668, LTB4R2, SIGLEC9, SMIM22, TMEM275, FOCAD, KHNYN, PIP5K1A, DSG4, RP1, KTN1, SLCO1C1, PDE6B, GATA4, GLRB, RIMBP2, LY9, SLC5A9, SLC7A1, TIPE3, STAB2, IL2RG, CNNM2,
CABS1, UBA7, SLC38A11, CBLIF, CARD6, ZNF98, PLIN1, TDO2, C8B, GNLY, NDUFAF3, FOXI2, ZNF81, CLDN9, TLCD5, HIC1, SLC31A1, MYH7, TMC8, MGAM, TCEA3, CLDN16, GABRR3, TTLL2, SNED1,
TBPL2, POU5F1B, SERTM1, ITGAM, FAM135B, ARHGAP36, ALAS2, LEF1, REXO5, MKRN3, ERICH4, NUMB, SPSB4, GNRHR, ASB4, SPATA19, C1QTNF9B, XKR3, UCKL1, MS4A2, APOL1, CYP2J2, NUGGC, DOK7, LATS2,
KCNA1, ADCYAP1, PTBP1, EEA1, ANKRD53, CALHM3
